Organism: Homo sapiens
Source: Enrichr library LINCS L1000 CRISPR KO Consensus Sigs
Set type: genes differentially expressed after knockdown, knockout, mutation or overexpression of the named gene
Resource: https://maayanlab.cloud/sigcom-lincs/#/Download

Up-regulated or higher (245):
CSTA, CHST15, EYA2, FRMD4B, KRT17, KRT81, SIRPA, MAP7, SCGB2A1, RHCG, STK26, HMOX1, RRAGD, CYTL1, KRT6B, ID3, NT5E, DNAJB2, KCNJ16, CRK, SPATS2L, RND3, SP100, PLAAT3, IFI44,
ACTA2, TAGLN, SERPINB5, OAS3, S100A11, PILRB, VEGFA, WWC1, TJP2, BPI, HSPB8, ANXA3, TRIM29, LIPG, LAMC2, SPR, SPRR1A, SGK1, PLLP, IFI44L, OPHN1, SPRR1B, SCD5, MXRA7, MKNK2,
EHD1, SAMD4A, MAP7D1, MET, MAFB, ESR1, ID4, IFI6, MAMLD1, TM4SF1, TRIP6, MT1X, TAP1, AKR1C2, GAB2, CCN1, ABAT, GJA1, TNFRSF12A, HERC6, DOCK9, HSPH1, EFHD1, S100A12, F5,
DBI, COBL, NT5C2, MMP7, RGCC, OAS1, JAG1, S100A2, CAPG, CXCL8, MYOF, PLSCR1, CEACAM6, ZBED2, PPARG, ZMAT3, EMP1, RELB, NEBL, IFIT3, CUEDC1, CRYAB, RAI14, LEF1, APOD,
ECM1, ADIRF, PIP, DDX21, NOLC1, DSP, STAT1, SLC7A5, S100P, TNFRSF10B, RBP4, PELI1, INHBB, ALOX5, SLPI, OAS2, ZNF721, NFATC3, SIK1, TCN1, KCNJ15, PLK2, MYO1B, GNAS, SORBS2,
KRT14, JAK1, SERPINA5, FN1, INHBA, SLK, TIMP3, SERPINA1, CAV2, KRT7, SLC31A2, THBS2, MX1, IFI27, SPRR3, CEACAM1, SIGLEC15, SCGB1D2, TENT5A, ZNF160, KLK10, IRF7, GOLGA8H, PGGHG, PERP,
HSPA6, SAT1, QPCT, CST1, PEG10, IRS1, LAMB3, GALNT3, EPS8L2, IFIT5, G0S2, MAP1LC3B, BAMBI, CYP4B1, DKK1, KRT15, CRISP3, GRN, S100A9, LRP4, DHRS2, SLC38A1, TACC2, BHLHE41, EPCAM,
RRAGC, CCN2, ZSWIM8, DYSF, IFIT1, COL5A2, KRT16, ZNF185, SPRR2B, BGN, CDKN1A, RNF128, CRIP1, KRT6A, HSPA1A, CSRP2, WWC2, NEU1, SMAD7, TRIM22, SCPEP1, INAVA, ADAM8, LCN2, EIF3A,
STX3, KRT23, SOX9, IER5, CHD7, BAG3, AMOTL2, THBS4, S100A8, NPIPA1, TACSTD2, ANXA1, IPO13, DSG3, PGBD5, TNFSF10, NTM, TUFT1, AKR1C1, TGFA, AREG, CDA, DEFA4, SLC2A3, STC2,
HIP1R, PXDC1, ISG15, VPREB1, IL1RN, PHLDA1, AZGP1, S100A10, SCGB2A2, GPRC5A, PEBP1, ABLIM1, AQP3, ACSL1, REXO2, KRT5, LTF, PARP12, FAM107A, LYPD3

Down-regulated or lower (247):
RNASEH2A, PRKACB, TRMT5, SUV39H1, GRAMD4, CHP2, OLFM1, E2F8, FOXF1, MUC2, EPHX2, BNIP3L, AMD1, SST, PLEKHF2, CHEK2, TMEM158, UGT2B17, RBM3, FAR2, ADAMDEC1, IGF2BP3, SMAD1, CYFIP1, HOXB7,
TFPI, CLCA1, PTGER4, MRPS2, TMOD1, CIT, GPR88, MCTP1, OGFOD3, PUF60, KANK2, SYBU, GUCY1A1, DPYD, ISL1, RARRES1, RHOA, ACSM3, DENND1A, NID1, PLP1, BCL2L14, SLIT2, TMX1, RANBP1,
TCF21, IL7, REG1B, PRDX2, ALDH6A1, TFF3, CPS1, GUCY1B1, GNG11, SRSF1, MS4A12, COL4A5, CD40, PSRC1, GCG, SUB1, PRKAR2B, WT1, CDKAL1, IL13RA2, TXNIP, C7, CD2, INSIG1, TMEM168,
SLC25A24, FBXO5, ENO1, SPINK4, PDE2A, LMNB1, RNASE1, XK, FAM3C, PLTP, AMMECR1, CFH, BNC2, ADH1C, RPA3, KIF18A, IDO1, SLC26A3, OIP5, EIF1AY, PRDX6, SLC16A1, NDN, FKBP1B, SFRP1,
IGFBP2, MEP1A, DEPP1, IGFBP1, DHRS3, LAMA4, FGL2, GTSE1, HMMR, SUCLG2, REG3A, ENPP2, C1R, DDX3Y, TMEM14B, TPI1, PLAC8, EFEMP1, DDOST, RPS4Y1, LAPTM4B, ADH1B, ADORA2B, ABCC4, MOCOS,
PSMD10, PRKCB, EIF3D, GANAB, FABP6, TOX, PLA2G2A, AKR7A3, DNAJA3, ATP1A1, ECI2, ALDH1A2, SEC23A, GAPDH, ZG16, TMEM106C, HMGN5, STMN2, DHRS11, HDAC1, MAD2L1, TTC28, ARB2A, KDELR3, REG1A,
CASP1, LMO4, MMP12, SELENBP1, MEIS2, NUCKS1, SPINK5, HILPDA, CARMIL1, MFAP4, CENPM, APOC2, SLC3A1, ERLIN2, CHN1, PSIP1, LTBP1, ACOT7, HPGD, PAEP, NRN1, ASH2L, NTS, GPR37, NVL,
CLCA4, HOXA5, AKR7A2, PARPBP, NMU, TMEM176B, UGT2A3, USP9Y, PGC, SRD5A1, NBL1, POLE2, KIF20A, ITGA4, VCAM1, SAMSN1, GPM6B, TFB1M, GPAA1, VKORC1, SPC25, LOX, DEFA6, PCK1, CREB1,
SLC6A8, RNF130, SNX11, SI, FCGBP, PITPNC1, MOXD1, DLGAP5, TIPRL, IARS2, ANO3, PIR, KIF18B, SNCA, MMRN1, DEFA5, HMGN2, EXTL2, AP1S2, JCHAIN, RPS5, SEMA4C, AK4, MDK, CCNB2,
RTN1, CCNA2, ENO2, BCHE, SPTSSA, NES, DCXR, KDM5D, COMMD10, ODC1, CAPZB, FABP1, CSF2RB, LANCL1, FMO5, B4GAT1, NEIL3, PLAGL1, RAD23B, CNR1, TYRP1, HOXB6

Set: SAA1
